Gene list: GSE115363_2_v_4_esrrb_mouse
Species: Mus musculus (genes given as human orthologs)
Database: Harmonizome dataset RummaGEO Gene Perturbation Signatures
Description: shesrrb dmso (rna seq) background strain fvbn tal1/lmo2 thymic tumor cell line rnai knockdown vs shnr3c1 dex (rna seq) background strain fvbn tal1/lmo2 thymic tumor cell line rnai knockdown (RummaGEO, )
Study: GSE115363
Link: https://rummageo.com/term-search?q=GSE115363
Set type: gene perturbation
Association: gene-gene perturbation associations by differential expression of genes across RNA-seq samples from NCBI GEO
Measurement: gene expression by RNA-seq

Increased expression (476):
ABCB1, ABCC1, ACAP2, ACBD5, ACER3, AGPS, AGRN, AHCTF1, AHCYL1, AIRE, AK3, AK4, AKAP12, AKAP8, AKAP9, AMPD3, ANKRD13C, ANKRD34A, ANKRD55, AP1S2, APAF1, APPBP2, ARHGAP18, ARHGAP31, ARHGEF11,
ARID1B, ARID5B, ARNT, ARRDC3, ASB5, ATP11B, ATP2B4, BAG2, BAIAP2, BBC3, BBX, BCL10, BCL2L11, BHLHE40, BMPR1A, BMPR2, BNIP3, BOD1L1, BRAF, BRCA2, BRWD3, BUB1B, C2CD2, C3orf80, CAMK1D,
CAPRIN2, CCDC50, CCND1, CCNG1, CCNT2, CD47, CD99L2, CDC23, CDK17, CDK19, CENPE, CENPF, CEP128, CEP55, CFAP144, CLASP2, CLIC4, CNTRL, COA5, COL6A1, COL6A2, COQ10B, CORO2B, CPD, CPEB2,
CPEB4, CRY1, CSNK1E, CSRP2, CTNNA1, CTPS1, CTSC, DAAM1, DAZL, DCAF7, DCUN1D3, DDIT4, DENND6A, DEPTOR, DHX29, DLG4, DMXL1, DNAAF9, DPF1, DPY19L1, DRAM2, DSPP, DTL, DUSP16, DYRK2,
ECPAS, EFR3B, EGLN1, EHD1, EIF4E3, ELF1, ELF2, ELK3, ENC1, ENDOD1, EPB41L2, EPS15, ERF, ESS2, EXOC4, EXOC6B, EXT1, FAM117B, FAM220A, FASTKD1, FBH1, FBXO34, FEM1B, FMNL1, FRAT2,
FTH1, FUT8, FZD4, FZD5, G2E3, GCLM, GGCT, GJA1, GJB6, GK5, GOLGA3, GPD2, GPHN, GPR161, GPR62, GPX8, GSK3B, GUCY1A1, GUCY1B1, HAND1, HECTD2, HEYL, HHAT, HIF1A, HIF3A,
HNRNPA0, HOMEZ, HOOK3, HS2ST1, HSPA4L, HUS1, HYCC1, IARS2, ID1, ID2, ID3, IFI35, IFNGR1, IL20RA, IL2RA, INF2, ISCA1, ITGA10, ITPR1, JCAD, JMY, JUN, JUND, KBTBD8, KCNH2,
KCNJ2, KCNJ6, KDM3A, KDM4C, KDM5B, KIAA0232, KIAA1958, KLF16, KLF6, KLHDC10, KNL1, KPNA4, KPNB1, LANCL2, LARP4B, LATS2, LDHA, LHFPL1, LIMS1, LIX1, LMCD1, LMNB1, LMO4, LMO7, LNX2,
LPGAT1, LRRFIP1, LSR, MAD1L1, MAGED2, MAGI3, MAP2K4, MAP3K4, MAP4K5, MAP7D2, MAPK8, MASP1, MASTL, MAT2B, MBLAC2, MBOAT2, MCPH1, MCTP1, ME1, METTL15, MEX3C, MGAT2, MICALL1, MKI67, MKLN1,
MMGT1, MMP25, MTHFD2L, MTMR1, MTMR2, MTMR6, MYO5A, MYO9A, N4BP2, NAGA, NAV2, NCKAP1, NDE1, NEK4, NEK7, NETO2, NFAT5, NFE2L2, NFIX, NFKBIA, NFXL1, NIN, NOP10, NREP, NRIP1,
NRXN1, OAF, OBSCN, OCRL, ODF2, OGA, OGN, OSBPL11, OSBPL3, OSBPL8, OTUD4, P4HA1, PABIR2, PARD6G, PARP1, PBRM1, PCBP4, PCGF3, PDCD4, PDE4A, PDGFA, PDGFRB, PDS5B, PELI1, PFKFB3,
PFKL, PGAP1, PGM1, PGPEP1, PHF21A, PHF3, PHKB, PHLDA3, PIAS3, PIK3R1, PITPNC1, PJA2, PKM, PLEKHA3, PLOD2, PNMA8B, PNPLA7, POLI, POMT2, PPP1R12A, PRKAA1, PRKACB, PRKCH, PSMB8, PSRC1,
PTEN, PTGER4, PTGR3, PTPN11, PTPN12, PTPN4, PTPRB, PUM1, PUM2, PURB, PYGO1, QKI, QSER1, RAB39B, RAB3A, RALB, RALGAPA1, RANBP2, RANGAP1, RAP1GDS1, RASSF2, RBMS1, RBSN, RCOR1, RCOR3,
REEP1, RESF1, RHEB, RMND5A, RNF149, RNF182, RNPEP, ROR1, RPS6KA5, RTKN, RTL3, RUFY3, RUSC1, SAMD1, SAMD9L, SAP30, SBF2, SCARB2, SCEL, SEC14L1, SELENOP, SENP7, SEPTIN3, SEPTIN8, SESTD1,
SETD2, SETD7, SF3B1, SGK3, SGO2, SH3BP5, SHOC2, SIN3A, SIRT1, SKI, SLAIN2, SLC16A10, SLC16A2, SLC19A2, SLC25A1, SLC25A36, SLC25A40, SLC6A7, SLC9A6, SLIT2, SLK, SMAD4, SMARCA1, SMURF2, SOCS2,
SOCS5, SORT1, SOS2, SOX9, SP100, SPAG8, SPAG9, SPAST, SPATA13, SPIRE1, SPON2, SPTB, SRGAP2, SRPRA, SSBP2, ST6GALNAC3, STARD10, STX16, STX17, SVEP1, SYTL3, SYTL4, TAB2, TAOK1, TBC1D14,
TBC1D32, TBC1D8B, TBL1XR1, TCF7L2, TEAD3, TET1, TEX2, TFDP2, THNSL2, TMBIM1, TMEM106B, TMEM164, TMEM170B, TMEM64, TMEM65, TOR1AIP1, TPM3, TPX2, TRIB2, TRIM24, TRIM33, TRIM44, TRIP10, TRIP11, TRIP12,
TRPM7, TSC22D3, TSEN34, TSHZ1, TTN, TUBGCP2, TXNIP, TXNRD1, TXNRD3, UBA6, UBE2E2, UBE3A, UBR3, UBXN7, UHRF2, UNKL, USP22, USP28, USP46, USP47, USP6NL, USP9X, VAPB, VAV2, VPS13A,
WASHC1, WDR26, WLS, WSCD2, XRCC4, XRN1, ZBTB16, ZC3H7B, ZDHHC15, ZDHHC21, ZEB2, ZFAND5, ZMAT3, ZMYM4, ZMYND8, ZNF280C, ZNF536, ZNF629, ZNF644, ZNF652, ZNF664, ZNF704, ZNF771, ZW10, ZYG11B,
ZZZ3

Decreased expression (512):
AARS2, ABHD13, ABLIM1, ACAA2, ACAP1, ACE, ACSF2, ACSF3, ACSS1, ACVRL1, ADGRG1, ADO, AKAP6, ALDH18A1, ALPL, AMPD1, ANXA2, AP3B1, APOD, AQP11, ARHGAP4, ARHGEF3, ARHGEF6, ARL4C, ARPP21,
ARRB2, ASNS, ASPN, ATP2A3, ATP6V0B, B4GALT1, BATF, BCAT1, BCL11B, BCL2L14, BCL7A, BID, BIRC5, BMP7, BRIP1, BTD, BTG1, BTG2, C16orf54, C1orf210, C2orf72, C4orf54, C5orf15, C6orf132, CACNA1D,
CALR, CAMKK1, CAPG, CBFA2T3, CCDC107, CCM2, CCNJL, CCR2, CCR4, CCR9, CD2, CD247, CD27, CD3D, CD3E, CD3G, CD52, CD53, CD55, CD6, CD7, CD82, CD8B, CD96, CDC42SE2,
CDCA7L, CDHR3, CERS6, CFAP100, CHAC1, CKS1B, CLEC12A, CLIP4, CNN2, CNOT8, CNP, CNPY2, CNTNAP2, COA8, COL15A1, COLQ, CPSF4L, CPT1A, CRACDL, CRIP1, CSMD1, CTNS, CUEDC2, CWH43, CXCR4,
CXCR6, CXXC5, CYBA, CYFIP2, DAP, DCP1B, DCTN4, DDX28, DDX41, DEGS1, DERL2, DESI1, DGKA, DGKD, DGUOK, DKK2, DNTT, DOCK7, DRAM1, DTX3L, DUSP1, DUSP10, DUSP14, DUSP22, DUSP6,
E2F1, E2F2, EAF1, EDEM1, EFNA5, EGLN3, EIF1B, EIF2AK3, EIF4EBP1, ELAVL4, ELMO3, EME1, ENDOU, ENGASE, ENTPD5, ENTR1, EPHA2, EPHB2, EPHB3, ERGIC1, ERO1A, ESPNL, ETS1, ETS2, F2R,
FAAH, FADS2, FAM163B, FBLN2, FBXW8, FCMR, FDFT1, FDPS, FER1L5, FHIP1B, FOXB1, FSD1, FXYD5, GALNT12, GALNT6, GARS1, GFRA1, GIMAP1, GIMAP8, GMNN, GNAQ, GNAS, GNG7, GOLT1B, GPR132,
GPR3, GRAMD2B, GRAP2, GRIA3, GRPEL1, GTF2H4, GYG1, H2AC25, HAX1, HDAC4, HDC, HDGFL3, HEMGN, HERPUD1, HMBS, HMGCR, HMGCS2, HOXA3, HPGDS, HSPBAP1, IAH1, ICAM2, ICOS, IFI27L2, IFNGR2,
IGF2BP2, IGFBP4, IL10, IL12RB1, IL16, IL21R, IL27RA, ING5, INIP, IQCH, IRF4, ITGA6, ITGAE, ITK, JAKMIP1, JDP2, KCNMA1, KCNN4, KDM1B, KIAA1549L, KLF3, KLF4, KREMEN1, KSR2, LAT,
LBH, LCK, LCP1, LDHB, LGALS1, LGALS9, LIG4, LIPA, LMAN2L, LOC390937, LPAR6, LRIG1, LRRN4, LSS, LVRN, MACROH2A1, MAFK, MAP1LC3B, MAPK11, MAPKAP1, MARCKS, MARS1, MBP, MCAM, METTL1,
METTL22, METTL3, METTL6, MGAT3, MGAT4A, MIA2, MMP9, MORF4L1, MPDU1, MPPED2, MPZL2, MPZL3, MRPL12, MSH6, MSMO1, MTF2, MTG2, MTHFD2, MTIF3, MTLN, MTPN, MTUS2, MUC20, MVD, MYO19,
MYO5B, NABP1, NAXD, NBDY, NCALD, NCK2, NDRG1, NDUFS8, NECAP1, NEDD9, NFKBIE, NFS1, NHLH1, NHSL1, NIF3L1, NMNAT3, NRARP, NRP1, NSG2, NSUN3, NUDT6, NWD1, ORMDL2, OTULINL, P2RX1,
P2RX3, P2RY13, PALM, PALM2AKAP2, PAPSS2, PAQR5, PARP9, PATZ1, PCYT2, PDE12, PDIA4, PECAM1, PGAM5, PGLYRP2, PGS1, PHLDA1, PIGV, PIK3R5, PIPOX, PITPNM2, PKN3, PLXNA2, PMM2, POLE3, POLR2G,
POLR3E, POU6F1, PPP1R16B, PRF1, PRKCQ, PRMT7, PRR19, PRRT1, PRSS57, PSAT1, PSPH, PTCRA, PTHLH, PTPN7, PXMP4, PYCR2, QARS1, QSOX2, RAB11FIP4, RAB19, RAB34, RAB3D, RAD1, RAG1, RALGPS2,
RAP1GAP2, RAPGEF4, RASGRP2, RCL1, RDH10, RDH11, RGCC, RGS1, RGS2, RGS22, RHBDD1, RHOH, RIMS1, RIPK3, RIPOR2, RLIM, RORC, RPL31, RPL35, RPLP0, RPS28, RPS5, RPS6KL1, RRAGB, RRAGD,
RRAS, RRP1B, RTP1, S1PR2, SALL3, SAP30BP, SARS1, SAXO5, SCARA3, SCART1, SCMH1, SCN2B, SCN8A, SCPEP1, SDC1, SDHD, SDR39U1, SEC22B, SELL, SELPLG, SEMA4B, SEMA4D, SEPHS2, SEPTIN1, SERPINC1,
SERPINI1, SFXN1, SGIP1, SH2D1A, SH3YL1, SHMT2, SIN3B, SIT1, SKAP1, SKP2, SLA2, SLAMF6, SLC11A2, SLC15A1, SLC16A1, SLC16A5, SLC16A6, SLC22A3, SLC25A17, SLC2A3, SLC35B1, SLC3A2, SLC45A3, SLC5A9, SLCO3A1,
SMARCD2, SMIM8, SMOC1, SNAP47, SOX13, SPATS2, SPIB, SPINT2, SPO11, SRP68, SSBP3, SSTR2, SSU72, ST6GAL1, STAT1, STC1, STING1, STK38L, STXBP2, SYK, SYNGR2, TAB1, TAFA3, TAMALIN, TAPBPL,
TAPT1, TDRD5, TENM1, TES, TESPA1, THY1, TIAM1, TIMM29, TLE3, TLR1, TMC2, TMC8, TMCC3, TMEM229B, TMEM234, TMEM44, TMEM50B, TMEM97, TMPRSS4, TNFAIP3, TNFAIP8, TNFRSF19, TNFRSF1B, TNFRSF8, TP53I11,
TPH2, TPP1, TRIM2, TRPC1, TRPV2, TSPAN13, TSR1, TTI1, TUBA8, TUT4, TXK, TXN2, UHMK1, UHRF1, UNC93B1, UNG, UTP25, VAMP1, VMP1, VPS25, WDR37, WDR77, WDR93, WFDC12, WFS1,
WTIP, XRCC6, YARS1, YPEL1, YPEL2, ZBTB18, ZCCHC14, ZDHHC14, ZDHHC24, ZFHX2, ZFHX4, ZNF511
